PCYT1B
Homo sapiens, Harmonizome dataset CM4AI KOLF21J CRISPRi Gene Perturbation Atlas

phosphate cytidylyltransferase 1, choline, beta. The protein encoded by this gene belongs to the cytidylyltransferase family. It is involved in the regulation of phosphatidylcholine biosynthesis. Several alternatively spliced transcript variants encoding different isoforms have been found for this gene. [provided by RefSeq, Sep 2009] (NCBI Entrez Gene Database, 9468)

Set type: gene perturbation
Association: gene-gene perturbation associations by differential expression of gene A following perturbation of gene B
Measurement: gene expression by RNA-seq

Increased expression (305):
DDX43, SLC28A1, HTR3E, FMO5, FIMP1, EPHX4, GPR20, DNAH1, SCNN1B, FIBIN, RGS11, CYP2J2, OR52A5, OVGP1, TMPRSS11D, TXLNB, ZSWIM2, DUXB, KCNS1, FAM3D, LRRTM2, BSND, B9D2, FLACC1, DHRS9,
C20orf204, DKK1, NABP1, LGALS9, NOTCH2NLB, TENT5B, PCDHAC1, CRYGB, CCN5, RIN1, SPMIP11, SLC37A2, TMCO5A, ZNF467, ZNF208, KNG1, ZNF98, ACTG2, LVRN, HRH1, TNFRSF13B, FAM110D, FAM167A, DNAJA3, XPNPEP2,
GJA3, FBXL8, WDR87, CYP2E1, TNS4, TAL2, CCDC38, SLC39A2, SLC9C2, FABP12, OTUD6A, BSX, PCDH8, SSTR3, ASB17, FOXJ1, NCCRP1, TMEM176B, AKR1C2, ZEB2, C11orf87, MUC20, PCDHB9, DRICH1, SLC15A5,
TPM3, LBHD1, LRRC8C-DT, FYB1, ANGPTL8, EIF2S3B, SPATS1, TMOD4, PCDHGA9, UNC93A, TRPC7, ADGRG3, DNAAF1, FRG2C, STX11, FAM237B, MAB21L4, PRRT1B, CIMAP1B, TMA7B, CFAP73, DEFB131A, CLEC20A, SEPTIN12, CMKLR2,
DUSP29, SOFU1, SPACDR, CIROP, SPRR2F, TMPRSS6, RDH8, NPIPB9, TMEM236, C10orf67, VSX2, CHRD, PNPLA2, PTPRH, PCDHB14, KLHL31, PCDHA3, ACTL10, SNRPC, COXFA4L2, MYH15, WNT16, CLEC6A, KL, SDR16C5,
LTF, IL16, FGFBP2, MS4A13, CLDN22, EXOC3L1, BARHL1, SLC45A2, HHEX, DEFB105A, CLCA1, MLIP, PLEKHN1, PRR23A, DRD2, ENTPD8, TBXA2R, KRT15, KRT17, KLK4, PDCD1, PRPH, MORN5, TSPAN32, MMP3,
AMER2, SUN3, FZD1, CTXN2, FSHR, PMP2, FRAT1, SLA2, ABCG8, TBC1D10C, CNTF, DCLK3, ETNPPL, OR56A3, THTPA, HSD17B13, ADAM2, TMEM132D, PCDHGB5, PCDHGB1, TFAP2A, ENDOU, IL17REL, FNDC9, SERINC4,
TMEM204, HCRT, APOL3, CNDP1, GOLGA8N, PSD2, ZPBP, MRGPRX3, EOMES, OR6B1, IRX4, NEUROD4, ZC2HC1B, GCNT3, LEP, PHOX2A, IL23R, MZB1, HLA-DQB2, OR52N5, EBI3, LY6G6C, TM4SF19, MMP13, ANGPTL3,
PRSS33, DMRT2, OTOP1, GPR149, GREM1, GABRG1, CYP3A43, PLA2G2C, BIN2, HEPACAM, CD8A, PITX1, TMEM86A, ISX, THUMPD1, IFI27, IGFBP7, SIRT3, VPS16, GALNT1, ARHGEF2, MAP3K9, SNX2, TSPAN2, PUDP,
FAM8A1, G6PD, TFPT, LPAR1, KNL1, MTMR11, TUBB3, ING2, STRC, CTF1, FKBP10, BEX3, DOCK11, BAG3, CEP152, ZNF530, TIAM2, SLC35F2, ATP6V1E1, CYP2S1, HIF1AN, ATF7IP2, LIG4, NECTIN2, FCHSD2,
EARS2, EIF3K, CHCHD4, CREB3L1, VAMP4, PPP1R14B, COL11A1, MANBA, XKR8, E4F1, EPHA3, TOM1L2, TGDS, COX7C, MIPEP, PSMB9, TEDC1, SPOCD1, CHTF8, HLA-DMB, WSCD2, UPK1A, CDH12, PFKFB4, SLC29A2,
DIABLO, TEX11, GRM2, ST8SIA2, ANKRD13B, FOXL2, CD58, CTNNA3, RBBP6, KCNQ3, ST13, BMF, PYROXD1, PLCD1, DHTKD1, ZRSR2, ECI2, NDUFB10, JOSD1, LTV1, OPCML, TDRD12, DDX46, ASNS, SMAP2,
ZNF415, LRATD1, ARHGAP9, MARCHF7, PCGF2

Decreased expression (135):
COL6A3, RUNDC3A, LETM2, SLC9B1, DDX47, POU2F3, PLXNB1, XKR7, PCSK4, ZNF256, CBR3, MMRN2, OAZ3, PTPRJ, ADAMTS9, SV2C, PROB1, NOL9, RNASE1, CACNA2D3, RTP1, MDH1B, BOLL, IDUA, FOXP2,
SHE, TMEM82, FAM229B, GDNF, SHBG, ESR1, CDH26, PLCZ1, LOXHD1, ALX4, RBPJL, FAIM2, MARCHF10, H3C4, RAMACL, PLD6, PARVG, TAPBPL, PRR19, GRIN3A, SPAG4, LRRC19, PLCD4, MSR1, ILKAP,
CFAP57, GALNTL6, ZYX, MRPS11, H2BC5, CHMP6, ALDH5A1, R3HDM1, USP3, POGK, APOM, GGCX, SLC25A10, SKIC2, PCYT1B, GLS, SSC5D, SOX15, ADAMTS15, NAALADL2, KCNN1, PLSCR3, IFT172, ALPK3, PLAG1,
SF3A3, ENPP4, INPP4B, CYP1B1, KAT2B, DUSP22, TRPC3, CFAP300, DAPK2, RUNX1T1, ARHGAP29, CGRRF1, H4C9, CYB561, GCNT4, TMLHE, TIMCC, OARD1, FBXO42, NR6A1, NAGA, CHEK1, KBTBD8, GMDS, LIN7B,
HLA-F, NUDT21, FZD3, ZKSCAN7, SIMC1, AGPAT2, KEAP1, MMP16, STXBP4, SNAPC1, OTOG, ADAP2, E2F3, BORCS6, CPTP, RGL4, DENND1C, AURKC, TCF24, ZNF223, SNX12, ARHGEF39, ANKFY1, CERS4, PEX26,
MAN2C1, SAR1B, ZNF83, TGFA, MEAF6, PPP2R5C, ZNF426, UNC5D, PSENEN, DPH1
